# CPC006 T3M10 6H-BRD-K43620258-80.0

Organism: Homo sapiens
Source: Enrichr library LINCS L1000 Chem Pert
Set type: genes differentially expressed after treatment with a drug or compound
Resource: https://clue.io/

Up-regulated or higher (99):
- ABR (ABR activator of RhoGEF and GTPase)
- ACO2 (aconitase 2)
- ADAMTS7 (ADAM metallopeptidase with thrombospondin type 1 motif 7)
- ADH5 (alcohol dehydrogenase 5 (class III), chi polypeptide)
- ADRA2A (adrenoceptor alpha 2A)
- AGPAT1 (1-acylglycerol-3-phosphate O-acyltransferase 1)
- AMDHD2 (amidohydrolase domain containing 2)
- APOE (apolipoprotein E)
- AQP1 (aquaporin 1 (Colton blood group))
- ARFIP2 (ARF interacting protein 2)
- ARHGAP35 (Rho GTPase activating protein 35)
- ATXN10 (ataxin 10)
- AURKA (aurora kinase A)
- BSPRY (B-box and SPRY domain containing)
- BTD (biotinidase)
- C5 (complement C5)
- CCKAR (cholecystokinin A receptor)
- CCL25 (C-C motif chemokine ligand 25)
- CD244 (CD244 molecule)
- CD44 (CD44 molecule (IN blood group))
- CENPS (centromere protein S)
- COPZ2 (coat protein complex I subunit zeta 2)
- CRBN (cereblon)
- CRLF3 (cytokine receptor like factor 3)
- CSNK2A1 (casein kinase 2 alpha 1)
- CYP1A2 (cytochrome P450 family 1 subfamily A member 2)
- CYP2A7P1 (cytochrome P450 family 2 subfamily A member 7 pseudogene 1)
- DCAF11 (DDB1 and CUL4 associated factor 11)
- DERA (deoxyribose-phosphate aldolase)
- DICER1 (dicer 1, ribonuclease III)
- DSN1 (DSN1 component of MIS12 kinetochore complex)
- DTNA (dystrobrevin alpha)
- DUSP5 (dual specificity phosphatase 5)
- EDA (ectodysplasin A)
- EN1 (engrailed homeobox 1)
- EPOR (erythropoietin receptor)
- ESR1 (estrogen receptor 1)
- FASTKD5 (FASTK mitochondrial RNA regulator 5)
- FBXL12 (F-box and leucine rich repeat protein 12)
- FOXC2 (forkhead box C2)
- GABRB3 (gamma-aminobutyric acid type A receptor subunit beta3)
- GATA2 (GATA binding protein 2)
- GFPT2 (glutamine--fructose-6-phosphate transaminase 2)
- GTF2H2B (general transcription factor IIH subunit 2B (pseudogene))
- HAB1
- HADHA (hydroxyacyl-CoA dehydrogenase trifunctional multienzyme complex subunit alpha)
- HAVCR1 (hepatitis A virus cellular receptor 1)
- HIGD1B (HIG1 hypoxia inducible domain family member 1B)
- HIGD2A (HIG1 hypoxia inducible domain family member 2A)
- HNF4G (hepatocyte nuclear factor 4 gamma)
- HOMER2 (homer scaffold protein 2)
- HSP90B1 (heat shock protein 90 beta family member 1)
- HSPH1 (heat shock protein family H (Hsp110) member 1)
- HTR5A (5-hydroxytryptamine receptor 5A)
- HUNK (hormonally up-regulated Neu-associated kinase)
- IGHM (immunoglobulin heavy constant mu)
- ITPR1 (inositol 1,4,5-trisphosphate receptor type 1)
- JPT2 (Jupiter microtubule associated homolog 2)
- KNL1 (kinetochore scaffold 1)
- LOC145678
- MAP3K7 (mitogen-activated protein kinase kinase kinase 7)
- MELK (maternal embryonic leucine zipper kinase)
- MNAT1 (MNAT1 component of CDK activating kinase)
- MPP3 (MAGUK p55 scaffold protein 3)
- NABP1 (nucleic acid binding protein 1)
- NOS3 (nitric oxide synthase 3)
- NPHP4 (nephrocystin 4)
- NPM1 (nucleophosmin 1)
- NREP (neuronal regeneration related protein)
- PAX4 (paired box 4)
- PHGDH (phosphoglycerate dehydrogenase)
- PHKB (phosphorylase kinase regulatory subunit beta)
- PKP3 (plakophilin 3)
- PLCE1 (phospholipase C epsilon 1)
- PLXDC1 (plexin domain containing 1)
- PLXNA1 (plexin A1)
- POLG2 (DNA polymerase gamma 2, accessory subunit)
- PTMA (prothymosin alpha)
- RASGRP2 (RAS guanyl releasing protein 2)
- RFPL2 (ret finger protein like 2)
- SIRT3 (sirtuin 3)
- SMC3 (structural maintenance of chromosomes 3)
- SORBS3 (sorbin and SH3 domain containing 3)
- SPACA9 (sperm acrosome associated 9)
- SYK (spleen associated tyrosine kinase)
- SYNE2 (spectrin repeat containing nuclear envelope protein 2)
- SYNRG (synergin gamma)
- SYTL2 (synaptotagmin like 2)
- TAF1D (TATA-box binding protein associated factor, RNA polymerase I subunit D)
- TAX1BP1 (Tax1 binding protein 1)
- TBC1D1 (TBC1 domain family member 1)
- TCP10L3 (t-complex 10 like 3 (pseudogene))
- TDRD3 (tudor domain containing 3)
- TGFB2 (transforming growth factor beta 2)
- TIPARP (TCDD inducible poly(ADP-ribose) polymerase)
- UBE2C (ubiquitin conjugating enzyme E2 C)
- UBQLN2 (ubiquilin 2)
- VAV3 (vav guanine nucleotide exchange factor 3)
- ZNF586 (zinc finger protein 586)

Down-regulated or lower (69):
- GGA1 (golgi associated, gamma adaptin ear containing, ARF binding protein 1)
- BIN1 (bridging integrator 1)
- PLSCR1 (phospholipid scramblase 1)
- NTRK2 (neurotrophic receptor tyrosine kinase 2)
- LINC01565 (long independently transcribed non-coding RNA 1565)
- ZNF783 (zinc finger protein 783)
- DCK (deoxycytidine kinase)
- AFM (afamin)
- ARFGAP1 (ARF GTPase activating protein 1)
- ARHGAP25 (Rho GTPase activating protein 25)
- ZYX (zyxin)
- ETHE1 (ETHE1 persulfide dioxygenase)
- CDK5RAP3 (CDK5 regulatory subunit associated protein 3)
- GNL3L (G protein nucleolar 3 like)
- ASGR2 (asialoglycoprotein receptor 2)
- LSM14A (LSM14A mRNA processing body assembly factor)
- IGHM (immunoglobulin heavy constant mu)
- ZNHIT6 (zinc finger HIT-type containing 6)
- ATP2B1 (ATPase plasma membrane Ca2+ transporting 1)
- BIRC5 (baculoviral IAP repeat containing 5)
- EIF3M (eukaryotic translation initiation factor 3 subunit M)
- ZNF787 (zinc finger protein 787)
- ARAP2 (ArfGAP with RhoGAP domain, ankyrin repeat and PH domain 2)
- AVEN (apoptosis and caspase activation inhibitor)
- BABAM2 (BRISC and BRCA1 A complex member 2)
- ZNF79 (zinc finger protein 79)
- DNAJB1 (DnaJ heat shock protein family (Hsp40) member B1)
- AICDA (activation induced cytidine deaminase)
- DDX17 (DEAD-box helicase 17)
- GRB14 (growth factor receptor bound protein 14)
- THAP12 (THAP domain containing 12)
- CHD3 (chromodomain helicase DNA binding protein 3)
- ELK4 (ETS transcription factor ELK4)
- CDC14A (cell division cycle 14A)
- DSP (desmoplakin)
- CLEC1B (C-type lectin domain family 1 member B)
- DRG1 (developmentally regulated GTP binding protein 1)
- ALDOA (aldolase, fructose-bisphosphate A)
- ZNHIT2 (zinc finger HIT-type containing 2)
- IFNA2 (interferon alpha 2)
- NUS1P3 (NUS1 pseudogene 3)
- NGRN (neugrin, neurite outgrowth associated)
- INTS3 (integrator complex subunit 3)
- STAT5B (signal transducer and activator of transcription 5B)
- ALDH9A1 (aldehyde dehydrogenase 9 family member A1)
- ASCL1 (achaete-scute family bHLH transcription factor 1)
- ZZEF1 (zinc finger ZZ-type and EF-hand domain containing 1)
- APPBP2 (amyloid beta precursor protein binding protein 2)
- EGFR (epidermal growth factor receptor)
- FAM234B (family with sequence similarity 234 member B)
- BRD4 (bromodomain containing 4)
- ATP8A1 (ATPase phospholipid transporting 8A1)
- EGOT (eosinophil granule ontogeny transcript)
- ZSCAN16 (zinc finger and SCAN domain containing 16)
- ZNHIT3 (zinc finger HIT-type containing 3)
- ATXN7L1 (ataxin 7 like 1)
- DEGS1 (delta 4-desaturase, sphingolipid 1)
- DNAJC6 (DnaJ heat shock protein family (Hsp40) member C6)
- DYNLL1 (dynein light chain LC8-type 1)
- DAXX (death domain associated protein)
- MAPKAPK2 (MAPK activated protein kinase 2)
- ZSCAN12 (zinc finger and SCAN domain containing 12)
- C9 (complement C9)
- B4GALT1 (beta-1,4-galactosyltransferase 1)
- RECK (reversion inducing cysteine rich protein with kazal motifs)
- FMO2 (flavin containing dimethylaniline monoxygenase 2)
- CCR3 (C-C motif chemokine receptor 3)
- FAM114A2 (family with sequence similarity 114 member A2)
- ACVR1 (activin A receptor type 1)
